Set: BRD-K76706127
Species: Homo sapiens
Database: Harmonizome dataset LINCS L1000 CMAP Chemical Perturbation Consensus Signatures
Set type: small molecule perturbation
Association: gene-small molecule associations by differential expression of gene following small molecule perturbation
Measurement: gene expression by L1000 assay

Increased expression (333):
RPS10, RPS18, RPL32, FKBP15, INPP5A, BPTF, UIMC1, SERTAD3, DUSP10, PCDHA2, ALDH18A1, TXNL4B, TCEAL9, SULF1, TRIP11, BCL9, ATXN1, PKD1, ADA, FNBP1, NIT1, FOXC1, ARID3A, SEM1, ARL3,
PIK3R1, BBS7, SLC66A3, DCAF6, MN1, LRRC32, NR1H3, IFT22, GPX3, WDR19, ZNF423, UPF2, MINDY2, ATAD5, SAMD14, POLG2, TRIB3, NR2C2, GLT8D1, SLC9D1, SEC23IP, RARS1, ANKRD17, TBC1D2B, HAND1,
CEP72, SH2D1A, WASF3, KIAA0586, EPM2A, PDHX, CPD, NIN, POLR1F, CXCL10, WDR55, NAP1L3, TMEM135, SLC1A3, AP3B1, TAF9, USP16, ZNF345, ITGB3, MAP1A, KLHL3, RAB11FIP2, STX17, ASMT, KIF26B,
HOXB3, SNX27, TNFAIP1, DLG4, IFT88, DNM3, GLMN, PLTP, MYO1D, TTC33, CACNB4, IL21R, CAMKMT, ASPN, NUMB, DENND4A, PIKFYVE, TNRC6B, FRY, NEK9, FBRS, PIK3R3, HMGN5, AGGF1, ETHE1,
NCAPD2, ANKRD26, WAC, MCCC2, ODAD2, DKK3, MSH3, JCAD, IFIH1, PCNT, TRAF1, DUSP2, ZMYM5, ZFYVE26, BRD8, PDS5B, CDKL3, RPL7A, ARID4B, ALG13, HOXC4, ZNF292, IRGQ, ITPR1, TPP2,
H2AZ2, IFI44L, ZNF235, SYNE3, DICER1, RAB9A, TPCN1, ATP8B2, VIPR2, EXTL2, CLIP3, KCNJ14, ZMYM2, PCF11, KDM8, CEP162, CDK7, TRIM24, SCGN, ITSN1, POLR3B, ZSWIM1, BTAF1, MLLT3, STARD13,
SEC31B, GPNMB, PHF21A, CARD8, AMOT, SLC37A1, CAPN7, GMIP, PTPN13, ZBTB1, PDCD4, LMCD1, PNLIPRP1, KIDINS220, N4BP3, VAMP5, RPL27, HDAC3, HOXC10, ARHGAP12, LTA, EYA3, BNIP1, CETN3, FAM13B,
PURA, ECH1, PRRC1, AKAP9, CXCL9, RAB23, LUM, APAF1, RPL9, PAXBP1, TESK2, CDR1, MLLT10, DNAAF11, ATP2B4, RPL31, STAG3, EPHB4, MED17, SLC7A6, EIF4G3, TOX3, STRN3, PAXIP1, SLC35E1,
E2F8, SIRT4, SCD, DNAJC16, WASHC5, ATXN2, CEP55, ALDH2, SERPING1, OAS2, HMMR, OLFML2B, UPF3B, ZNF154, PDZK1, PSMA5, GNPDA1, PASK, DSG2, ARMCX3, CCL17, TDRD7, SLC4A1AP, TRANK1, BAHCC1,
ZNF197, MAGEA10, ARL6IP5, ANKRA2, ATP7A, ADAM12, XRCC4, ANO3, LY6G5C, LSS, HTR2B, DESI1, HOXC6, LRBA, VPS72, PTGIR, MAVS, ABITRAM, ST3GAL5, LRRC37A4P, DCAF1, CHIT1, DNAH7, PPP1R12A, SOS1,
YEATS2, NXT2, ATF7IP, DLGAP1, NECAP1, TAC3, FBXO38, COPZ2, MZF1, SAP30, CNOT6, IRF9, DAD1, MREG, DNMT3L, MAGEA4, BEX4, LYST, FMO5, LIN37, FBXL2, LRCH1, TIGAR, GPATCH8, AMACR,
TRDMT1, MAB21L2, ZMYM6, SERINC5, NDUFAF5, PPIA, UBE2B, IFT20, RWDD3, LNPEP, BRAF, DUSP22, MYO9B, PEX1, KATNIP, ZNF43, NAT1, BBS4, DGCR11, PLAG1, RAD51AP1, CRELD1, DGKB, METTL3, DVL3,
PIBF1, ROCK2, SART3, GGNBP2, ANKZF1, TERF2, IFI44, H2BC15, MSRB1, RBM5, ZNF267, CD99, FAF2, CYP2R1, HERC3, EDRF1, WDR48, TEFM, RPL17, PAM, HES1, ZFP30, DONSON, RIOK2, DNAJC6,
ARMCX4, HARS1, ELN, DIXDC1, SMG1, GABRA6, ERC1, ALPK3

Decreased expression (341):
HS3ST3B1, TMC7, AVP, ST8SIA3, BMP8B, CCL23, OVOL2, TMSB10, NPBWR2, FRAS1, CADM3-AS1, MGST2, TSPAN14, MTNR1A, GSC2, GRIK4, APOL5, RNASET2, FRS3, S100A6, TUBB6, SEC11A, ATXN3L, LHCGR, GPR173,
XPO6, ZNF358, SCRT1, DNASE1L2, CRYBB3, TJAP1, NAP1L4, PRPF19, ODF1, NELFB, TMBIM4, NMU, DNAJC4, PRKACA, KCNK7, AFG3L2, ESR2, ZNF835, ST3GAL4, MAST1, YIPF2, FZD8, OR1A2, CSNK1E, CLN6,
SCNN1B, TRAPPC9, KRTAP1-3, ZNF391, NECAB3, PEX10, NME8, TRPC5, HROB, ITM2B, KLK10, KIR3DL1, OR1F2P, EFNA2, FN3KRP, ZNF787, FZD9, CTNNA3, OPN3, KIFC3, GATA1, GRM7, ELOVL1, IFNW1, CCDC33,
ADGRA3, LY6G6C, KLK11, PTPN18, NLRX1, SLC12A9, KIR2DL1, DUS1L, ARSA, GPAA1, DPAGT1, PRSS8, CD320, PRKAR2A, RPIA, DRICH1, ADGRB1, IFNA7, SLC2A4, ENOSF1, LCN1, PI3, SOX14, CPQ, TSBP1,
DDX4, PPT1, COX5A, ALLC, SLC25A10, TEX261, S1PR5, PFKFB4, GABRP, SEC14L3, RPRM, KLHL11, P2RY2, C6orf47, CXCR2, BMP15, KCNE2, KLRF1, NPFFR1, SLC47A1, TGM3, LRRC75B, SDC1, LHX5, MAPKAPK2,
SOX21, CAMK1, STARD7, OR2W1, C6orf15, KLF2, ATP13A1, CYRIA, TOR3A, KLK6, AFTPH, TXNRD3, HAL, ABCA5, METTL9, LIF, CRHR2, PRDM8, PGAP2, ZFP36L1, DENR, TRMU, DNAAF8, ST7L, GRID2,
EML3, NME1, BARX1, GALC, SNAPC2, C5orf22, CCT5, ADORA1, IFNB1, TNNI3K, CHRNA4, GPX5, SLC25A42, RTL8A, CSF3, RUSF1, DKK4, TRAF2, DTNA, PPBP, ZMYM1, STAB2, GUSB, AP2M1, TSPAN4,
MLANA, VAPA, PCYT2, SPAM1, VPREB3, CUL9, U2AF2, LTK, FOXE3, P3H2, KCNJ10, FAM53B, ABCC2, AFDN-DT, KRTAP4-7, HNRNPD, CTBP2, GABRA3, GSTT1, CNTN2, KLK12, FHIT, DENND2D, SPO11, HCN2,
ENDOG, SPMAP2, DOC2A, FGF22, GOLGA8H, MSRA, ZMPSTE24, CYP2U1, CDK16, MYBL1, ART4, NUCKS1, PPDPF, RNF138, SEPTIN9, CRCT1, RMDN3, GUCY2D, HSD17B2, PPP1R17, NCOA2, RPS6KA6, DNASE1L3, TMEM9B, KLK13,
TWF2, CXCR3, DHX34, NDUFA3, PPY2P, ZNF440, NYX, SUN2, ATP9B, EPN3, TACR1, RNF126, PKP3, CLIC5, CHRNB2, SLC1A7, OXCT2, MMP27, CHRM2, TYRP1, ACSBG2, PTDSS2, CCHCR1, CPTP, MOS,
BUD23, TSSK2, PPP1R26, OGFOD3, RAP1B, ERCC1, FETUB, JPH2, CC2D1A, SLC6A3, IGLL1, SEZ6L, RAD54B, CHMP1A, FGR, COLGALT1, IRGC, TNFSF11, SLC66A2, SOCS7, CROCCP3, AQP6, MTHFR, SLC1A5, TSPO2,
EMX1, PAX7, MTRR, THOC1, HSD11B2, MAP2K3, OLA1, SLC17A6, ECHDC2, GABBR2, LALBA, PGK2, ERVMER34-1, KCNB2, SCAMP2, PHLDB1, ALDH3A1, ZER1, TSKS, OSBPL7, MPZL2, KLHDC8A, CARM1, GPRC5B, RNF8,
PRPS1L1, CAPN3, S100G, TNMD, ATP4A, SLC25A31, PTPA, NKAIN1, AP1M2, TREX2, RHOD, KRT81, MAPK3, FANCG, JHY, NXPH3, DPY19L1P1, GRIA4, HYI, PPIEL, POU3F3, TMEM8B, PANK2, TMEM121, CACNA1B,
PSORS1C1, LPA, PLLP, ASB6, BDNF, SMPD2, GAL3ST1, SMIM14, PICALM, ATAD3A, MUC6, PCNX2, UBQLN3, TXNL4A, MED8, OCM2
